Gene list: MERTK
Species: Homo sapiens
Database: Harmonizome dataset LINCS L1000 CMAP CRISPR Knockout Consensus Signatures
Description: MER proto-oncogene, tyrosine kinase. This gene is a member of the MER/AXL/TYRO3 receptor kinase family and encodes a transmembrane protein with two fibronectin type-III domains, two Ig-like C2-type (immunoglobulin-like) domains, and one tyrosine kinase domain. Mutations in this gene have been associated with disruption of the retinal pigment epithelium (RPE) phagocytosis pathway and onset of autosomal recessive retinitis pigmentosa (RP). [provided by RefSeq, Jul 2008] (NCBI Entrez Gene Database, 10461)
Link: https://ncbi.nlm.nih.gov/gene/10461
Set type: gene perturbation
Association: gene-gene associations by differential expression of gene A following perturbation of gene B
Measurement: gene expression by L1000 assay

Increased expression (250):
RTN2, PCNA, LGALS3BP, TUBB2B, CHAC1, SUPV3L1, CRABP1, OXA1L, AK1, MX1, ZIC1, CXCL8, IFITM3, CRYAB, PITX3, ASS1, HSPA1A, IFITM2, AZGP1, STMN2, TSPO, DLK1, SLC75A1, UCHL1, SRPX,
PDLIM4, DEPP1, PLS3, IFI44L, THBS2, IL32, IGFBP2, PPP1R15A, DNAJB1, TPPP3, MAB21L1, IFI6, HSPB1, CALR, ETFB, C14orf132, NEFM, TSPAN8, PLAAT3, EIF3F, IFRD2, MX2, ARMCX1, ME3, SLC43A3,
LSM5, TRIM22, RGS3, PKN1, MVP, MIA, PLEKHB1, TNFRSF10B, ATF4, CALCA, SOX9, SERPINH1, RPS4Y1, PEG10, LRRC8D, JMJD6, IFIT1, TRIB3, PXDN, LIMCH1, PTPRE, RFTN1, HSPA8, MBL2, IGFBP6,
MB, IDH3B, NES, NEFH, LGALS4, BEX3, IFI44, PHLDA2, TAF10, TCTA, MT1E, SELENOW, UBE2L6, SH3BGRL3, FAM110B, BIN1, AREG, RABAC1, IFRD1, POLR2I, TIMP2, KRT14, MT1X, TUBB3, PRKCSH,
SPRED2, GAP43, ACSL1, OXTR, MRPL23, SYBU, MYL6B, SPATA20, TBCB, NUPR1, MDK, BCAT2, ISG15, MEN1, TM4SF1, EFNA1, NPEPL1, PKM, RUNX1, FOSB, IFIT3, SYT11, NID1, DRAM1, PDGFRL,
IRS2, SLC67A1, DDAH1, RELN, PPDPF, CCL20, IRF7, LONP1, ATP5F1D, MXRA7, CORO2B, GLS, RBCK1, RELB, EEF1A2, GARS1, CELF2, UBXN1, PKIA, BAX, GSTP1, COL9A2, PDLIM2, BCL3, PSMD13,
PCBP4, SF3A2, GPX1, PTPRA, HMGA1, DRAP1, DNAJB2, ZNF580, HLA-B, TUBA4A, TMEM131L, ASNS, PFKM, CTSG, PCOLCE, COL16A1, ARFIP2, REPIN1, TFPI2, NOP56, DOK5, APH1A, PHYH, RUVBL2, RPS17,
SP100, ADAMTS5, AKR1B1, PPP1R14B, PDE4DIP, CCDC28B, EDF1, H1-0, RPL36, PPIB, NAV2, CFB, KIF1A, S100A11, PLLP, BEX1, FKBP9, POLR2E, MAP2K2, FXYD5, CAND2, RGS16, RBM42, NACAD, TNIP1,
EPRS1, PLOD3, ARHGAP17, SLC2A6, LTBP2, OLFML2A, SCAMP4, CAVIN3, TNNC1, LIF, PUM3, POPDC3, PEG3, EPB41L3, FADS3, ABCA8, PIM1, PIK3CD, SPRY4, AMOTL2, YARS1, COL9A3, AGRN, NINJ1, ACADVL,
MID1IP1, CCP110, RYR1, VGLL4, RET, CACNA2D2, CDR2L, ENG, PADI2, ZBTB18, SLC35A2, PLOD1, CLNS1A, QSOX1, CLCN4, GAB2, BMP2, FBXL14, TSPAN14, UROD, TUFM, CREB3L1, HMOX1, MKNK2, EXT1

Decreased expression (249):
MAP7 FGFR3 S100P KYNU S100A8 CEACAM6 NUSAP1 UPK1B AQP3 AKR1C3 COL4A6 PERP COL4A5 FOXF1 PALLD GUCY1A1 SPARCL1 NPR3 CST1 CPA3 SKAP2 CXCL9 ITGA6 ESR1 ANO1
MMP7 MEIS2 CSRP3 SH3BGRL CCL19 TMEM106B TBC1D9 NPL DMTF1 CALD1 TXNIP KRT6A ADAM28 GLIPR1 SLPI LYPLA1 ID4 LEF1 PRKACB TMT1A PPP3CA PBX1 MREG SUB1 PLPP3
AMIGO2 S100A9 BANK1 CSTA TMEM47 GUCY1B1 HPGD SPRR1B SPRR3 SLC30A1 DIO2 CORO1C CAV1 TACSTD2 TSC22D1 CXCL13 CTSK S100A7 LGALS2 MRTFB FZD5 ALOX5 STOM GZMA VAMP7
SLC39A8 TRAM1 CASP8 PRKCB SERINC5 NRGN COL15A1 GLUL PLN CAV2 S100A2 KRT13 OLFM4 NPY1R TSPAN13 LTF ALDH1A2 CPS1 HLA-DOB EPCAM PURA MOCS2 CPE RPS6KA5 ALCAM
EGLN3 NTRK2 SLC15A2 MEIS1 SAT1 MPZL2 ELL2 PRKD3 NTS CRIP1 RNF14 PAPSS1 STEAP1 PON2 DAPK1 FGL2 HLA-DMB CDKN3 NQO2 HMGCS1 EHF EPHA4 GJA1 SORD AQP1
SRSF1 XIC HMMR RRM2 LYZ SLC14A1 DNAJA3 PTGS2 CD52 MMP12 ARNT2 FUCA1 FBXO21 BCHE ADH5 KMO ZBTB38 RHOB EIF4G1 ID1 TPSAB1 MNAT1 SERPINE2 CLU ALDH5A1
GNAQ MAOA H2AZ2 AGR2 CD1E QPCT PLPP1 CXADR PLA2G7 MAPK1 RDX SLC6A14 ITPR1 PHACTR2 RAB32 HACD3 CDCA4 HMGCS2 KANK2 SCAMP1 PJA2 MYH11 ANXA10 DLGAP5 GALNT3
ITGB3BP ARL6IP1 RIDA SAXO6 MCOLN1 MS4A1 CCNE2 LCN2 CHKB NMD3 CD2 CLCA2 TSPAN7 COL4A3 FGF13 WFDC1 IDO1 SLC27A2 TGM2 ANKMY2 CCNB1 CAND1 C7 HSD11B1 ACOT13
CANX CA8 MYBL1 CETN2 ENC1 ASPM MAN2A1 SPRR1A CAMK2N1 HS3ST1 AKAP7 TIA1 SLC39A6 SUZ12 CCL14 COBLL1 MICAL2 IGFBP5 PLEKHA1 ESRP1 NCK1 ECHDC1 CRISP3 NR3C1 CELSR1
LMO3 SERPINB5 SERPINB9 GPRC5A BIRC3 CLDN10 CKS2 SELENOP SPON1 SLC47A1 EZH2 CYP4F3 NELL1 CYP3A5 PDE2A SERPINI1 SLC38A6 GZMK B4GALT4 GALNT12 SGPP1 CD1C HOXA10 GPR37
